Organism: Homo sapiens
Source: Harmonizome dataset Carcinogenome Chemical Perturbation Carcinogenicity Signatures
Set type: small molecule perturbation
Association: gene-small molecule perturbation associations by differential expression of gene following small molecule perturbation
Measurement: gene expression by L1000 assay

Increased expression (51):
LAGE3, PAF1, ZNF318, ZW10, ABCC5, MNAT1, ST6GALNAC2, HBA1, DENND2D, HBB, CGRRF1, TBX2, GPATCH8, SRC, TEAD1, CCDC6, PALB2, GTF3C3, KIF3A, SAP30BP, F3, OTUD3, BMS1, CDH11, EXD2,
NUP155, FAF2, FIS1, APPL2, SIPA1, SART1, ATP6AP1, KDM1A, CAPN7, SMAD5, CSNK1A1, NUP205, TAB2, APIP, GRHL2, NSD1, PDGFC, WASF1, DEPDC1, CEPT1, MCOLN3, TRIP6, HSPA4L, FKTN, PBK,
TENM4

Decreased expression (69):
- KRT14 (keratin 14)
- CYCS (cytochrome c, somatic)
- TSPAN4 (tetraspanin 4)
- PGAM4 (phosphoglycerate mutase family member 4)
- DHRS7 (dehydrogenase/reductase 7)
- ETFB (electron transfer flavoprotein subunit beta)
- COPS7A (COP9 signalosome subunit 7A)
- ITGB1BP1 (integrin subunit beta 1 binding protein 1)
- TRAP1 (TNF receptor associated protein 1)
- EIF5 (eukaryotic translation initiation factor 5)
- SLC2A14 (solute carrier family 2 member 14)
- SLC2A3 (solute carrier family 2 member 3)
- YWHAQ (tyrosine 3-monooxygenase/tryptophan 5-monooxygenase activation protein theta)
- DDX1 (DEAD-box helicase 1)
- CHRDL1 (chordin like 1)
- MT2A (metallothionein 2A)
- KIZ (kizuna centrosomal protein)
- ACAA1 (acetyl-CoA acyltransferase 1)
- PPARGC1A (PPARG coactivator 1 alpha)
- APOA2 (apolipoprotein A2)
- ZC4H2 (zinc finger C4H2-type containing)
- SNCA (synuclein alpha)
- SMC1A (structural maintenance of chromosomes 1A)
- SNX7 (sorting nexin 7)
- PRR13 (proline rich 13)
- PRCP (prolylcarboxypeptidase)
- REEP5 (receptor accessory protein 5)
- IFNG (interferon gamma)
- CD247 (CD247 molecule)
- LOC122539214 (Zinc finger protein LOC122539214)
- RNF128 (ring finger protein 128)
- GOLT1A (golgi transport 1A)
- POU4F1 (POU class 4 homeobox 1)
- CNMD (chondromodulin)
- AHSG (alpha 2-HS glycoprotein)
- MTERF3 (mitochondrial transcription termination factor 3)
- LAPTM4A (lysosomal protein transmembrane 4 alpha)
- IRF3 (interferon regulatory factor 3)
- MSMO1 (methylsterol monooxygenase 1)
- TRIM26 (tripartite motif containing 26)
- GZMM (granzyme M)
- PFKFB4 (6-phosphofructo-2-kinase/fructose-2,6-biphosphatase 4)
- C1RL (complement C1r subcomponent like)
- ADSS2 (adenylosuccinate synthase 2)
- ZNF816 (zinc finger protein 816)
- PLPP1 (phospholipid phosphatase 1)
- ASGR2 (asialoglycoprotein receptor 2)
- CST2 (cystatin SA)
- NDRG1 (N-myc downstream regulated 1)
- ATP1B3 (ATPase Na+/K+ transporting subunit beta 3)
- MAN1A1 (mannosidase alpha class 1A member 1)
- KDM5C (lysine demethylase 5C)
- HLF (HLF transcription factor, PAR bZIP family member)
- DUSP9 (dual specificity phosphatase 9)
- ABCB1 (ATP binding cassette subfamily B member 1)
- LARP7 (La ribonucleoprotein 7, transcriptional regulator)
- CST4 (cystatin S)
- GNPAT (glyceronephosphate O-acyltransferase)
- SMIM10L1 (small integral membrane protein 10 like 1)
- RBM34 (RNA binding motif protein 34)
- PAGE1 (PAGE family member 1)
- ANGPTL4 (angiopoietin like 4)
- TIRAP (TIR domain containing adaptor protein)
- LOC124905557 (eukaryotic translation initiation factor 1A, X-chromosomal)
- HS2ST1 (heparan sulfate 2-O-sulfotransferase 1)
- GHITM (growth hormone inducible transmembrane protein)
- FBXO2 (F-box protein 2)
- ZMAT4 (zinc finger matrin-type 4)
- ZAP70 (zeta chain of T cell receptor associated protein kinase 70)

Set: CRCGN017_MCF10A.WT.HP_24H:F15
l-ascorbic acid 11.22 um perturbation at 24 h in MCF10A.WT.HP (Carcinogenome)
